AE-84-YK54_0.1uM
Homo sapiens, Harmonizome dataset NIBR DRUG-seq U2OS MoA Box Gene Expression Profiles

Dose=0.1uM (Novartis)

Set type: drug perturbation
Association: gene-drug perturbation associations by differential expression of gene following drug perturbation
Measurement: gene expression by RNA-seq

Increased expression (3):
COL12A1, CCT7, VAPA

Decreased expression (1):
ZNF740
